Gene list: FN3KRP
Species: Homo sapiens
Database: Harmonizome dataset CM4AI KOLF21J CRISPRi Gene Perturbation Atlas
Description: fructosamine 3 kinase related protein. A high concentration of glucose can result in non-enzymatic oxidation of proteins by reaction of glucose and lysine residues (glycation). Proteins modified in this way are less active or functional. This gene encodes an enzyme which catalyzes the phosphorylation of psicosamines and ribulosamines compared to the neighboring gene which encodes a highly similar enzyme, fructosamine-3-kinase, which has different substrate specificity. The activity of both enzymes may result in deglycation of proteins to restore their function. Alternative splicing results in multiple transcript variants. [provided by RefSeq, Mar 2012] (NCBI Entrez Gene Database, 79672)
Set type: gene perturbation
Association: gene-gene perturbation associations by differential expression of gene A following perturbation of gene B
Measurement: gene expression by RNA-seq

Increased expression (242):
TMIGD1, TBXA2R, PTGER3, C2CD4B, ACKR3, MEP1A, ADGRD1, EIF3CL, VCX3A, GATA5, ADH1A, SGPP2, BARX1, NYAP1, S100B, DMP1, SOX30, ZFP57, GAD1, LAPTM5, SPINK6, CHTF8, AMPD1, SERPINB11, GSDMA,
WNK4, PDE6B, TM4SF1, SKOR1, SCN2B, SKOR2, SERPINA12, IL22RA1, NBPF19, PCDHB7, OSGIN1, HORMAD2, TNNI1, IER2, KCNJ9, ARSF, PAX2, SLC39A12, RGPD4, KCNE4, CRX, OC90, OR1D2, S100A9, NPIPA8,
SPINK13, SLC44A5, SPP2, ATF2, PAX3, PAX7, C6orf58, SULT1A4, LILRB3, SPINT3, HCRTR2, SLC39A4, TRPV5, HERPUD2, VSX1, SIGLECL1, LY6S, ELOVL3, FMO2, TBC1D3B, SLC1A7, ADRB3, MYEOV, GC, CFC1,
GATA3, PRSS37, MGAT4D, AANAT, ST6GALNAC2, EXOC1L, H2BK1, SMIM31, GLYATL1B, CFAP141, LARGE1, DERPC, NSD2, MELTF, ZNF726, TUBA4B, PNPLA1, P2RY2, NTRK2, GJA9, HLX, ELF5, SLFN12, TNFRSF13B, NKAPL,
ZNF503, ARHGEF3, FFAR2, C1orf216, LIPJ, C9, ALG10B, PTPRN2, GSC, OR2L2, MIP, SLC45A2, SCRT1, NXPE1, WSCD2, SLC26A4, SVOP, CLRN2, PLA2G12B, UBQLN3, POF1B, EXTL1, NTN5, EDN1, DKKL1,
ZNF703, LY9, FNDC1, GPR61, BCL2A1, HGFAC, SOSTDC1, AURKB, CPZ, CLEC9A, TBC1D10C, C8orf89, PLA1A, PDZRN4, LRRC15, ANKS4B, AUH, HRCT1, VWA7, P2RY13, PCDHGA1, DRD3, APOC4, CDH19, TREH,
CHIT1, TRADD, ERICH6B, CISH, OTP, BANF2, DNAH8, RP1, OS9, CXorf58, GALNT5, C22orf31, DMRTB1, GALP, PHACTR1, PODN, RNASE6, FGF7, CFI, ANG, PHOX2A, PRR29, WNT10B, C4BPA, NKX6-2,
LGALS12, PXT1, POTEJ, GCGR, DCT, MCTP2, PRSS57, MAGEB17, NNMT, ROS1, LPO, PPP1R3G, TGM4, TEX36, SERPINB3, ERVV-2, CAMK4, PTPRN, RC3H1, UQCR10, TXLNB, ACOT1, FAM167A, CASP8, RASGRP4,
MEIOB, SMKR1, PSMB10, CHIC1, BAIAP2, KLRB1, CLASP1, MOB3C, PSMA8, MCU, ADAM21, LRRC57, C22orf15, DBN1, CDK12, ZNF595, SLC48A1, ZNF493, PPFIA4, MARCHF1, POLG, MAP2K7, C2orf69, CYP46A1, TMEM158,
TTC23L, DTX3L, LMTK1, NCAM1, TLL1, RCN1, SNX4, SIPA1L1, TNK2, RAD17, DDX24, TMEM37, FANCG, ALOX12, MOSPD1, CKMT2, ELP5

Decreased expression (113):
- ZNF439 (zinc finger protein 439)
- PRH1-TAS2R14 (PRH1-TAS2R14 readthrough)
- ZNF365 (zinc finger protein 365)
- BBS5 (Bardet-Biedl syndrome 5)
- PCDHA5 (protocadherin alpha 5)
- CDK18 (cyclin dependent kinase 18)
- SOX6 (SRY-box transcription factor 6)
- LRRC56 (leucine rich repeat containing 56)
- PLIN1 (perilipin 1)
- MEI1 (meiotic double-stranded break formation protein 1)
- SLC20A2 (solute carrier family 20 member 2)
- LRCH2 (leucine rich repeats and calponin homology domain containing 2)
- COA1 (cytochrome c oxidase assembly factor 1)
- BRINP2 (BMP/retinoic acid inducible neural specific 2)
- ANKS3 (ankyrin repeat and sterile alpha motif domain containing 3)
- PPWD1 (peptidylprolyl isomerase domain and WD repeat containing 1)
- MYL3 (myosin light chain 3)
- SPNS2 (SPNS lysolipid transporter 2, sphingosine-1-phosphate)
- TUSC2 (tumor suppressor 2, mitochondrial calcium regulator)
- CFAP54 (cilia and flagella associated protein 54)
- ANGPT4 (angiopoietin 4)
- LOC390937
- SHLD3 (shieldin complex subunit 3)
- ROPN1L (rhophilin associated tail protein 1 like)
- ADGRG3 (adhesion G protein-coupled receptor G3)
- IQUB (IQ motif and ubiquitin domain containing)
- MYZAP (myocardial zonula adherens protein)
- SLC6A13 (solute carrier family 6 member 13)
- PAPOLB (poly(A) polymerase beta)
- GYG2 (glycogenin 2)
- ARHGEF38 (Rho guanine nucleotide exchange factor 38)
- PRRG3 (proline rich and Gla domain 3)
- FOSL2 (FOS like 2, AP-1 transcription factor subunit)
- VIT (vitrin)
- PTPRQ (protein tyrosine phosphatase receptor type Q)
- POMC (proopiomelanocortin)
- TMEM91 (transmembrane protein 91)
- C3orf38 (chromosome 3 open reading frame 38)
- SGCG (sarcoglycan gamma)
- CHAD (chondroadherin)
- CALR3 (calreticulin 3)
- TTC29 (tetratricopeptide repeat domain 29)
- PPIB (peptidylprolyl isomerase B)
- CCDC159 (coiled-coil domain containing 159)
- SYTL4 (synaptotagmin like 4)
- CLIC5 (CLIC family member 5)
- PLGLB2 (plasminogen like B2)
- UBXN10 (UBX domain protein 10)
- SEMG1 (semenogelin 1)
- GAB2 (GRB2 associated binding protein 2)
- IL40 (interleukin 40)
- IRX5 (iroquois homeobox 5)
- EEF1B2 (eukaryotic translation elongation factor 1 beta 2)
- PASD1 (PAS domain containing repressor 1)
- MAMDC4 (MAM domain containing 4)
- SHISA8 (shisa family member 8)
- GGN (gametogenetin)
- NOL11 (nucleolar protein 11)
- ROM1 (retinal outer segment membrane protein 1)
- PPP1R13L (protein phosphatase 1 regulatory subunit 13 like)
- TLCD2 (TLC domain containing 2)
- DNALI1 (dynein axonemal light intermediate chain 1)
- MTRR (5-methyltetrahydrofolate-homocysteine methyltransferase reductase)
- SLC25A36 (solute carrier family 25 member 36)
- PUS10 (pseudouridine synthase 10)
- LACTB2 (lactamase beta 2)
- STAT1 (signal transducer and activator of transcription 1)
- IL17RB (interleukin 17 receptor B)
- OTUD7B (OTU deubiquitinase 7B)
- PHF14 (PHD finger protein 14)
- TMEM63A (transmembrane protein 63A)
- CCDC157 (coiled-coil domain containing 157)
- LGALS9 (galectin 9)
- DRC10 (dynein regulatory complex subunit 10)
- WIF1 (Wnt inhibitory factor 1)
- NOS3 (nitric oxide synthase 3)
- TXLNA (taxilin alpha)
- BPHL (biphenyl hydrolase like)
- KLKB1 (kallikrein B1)
- ADAMTS2 (ADAM metallopeptidase with thrombospondin type 1 motif 2)
- YBEY (ybeY metalloendoribonuclease)
- AFF4 (ALF transcription elongation factor 4)
- NEO1 (neogenin 1)
- ZNF610 (zinc finger protein 610)
- RND1 (Rho family GTPase 1)
- TGOLN2 (trans-golgi network protein 2)
- IWS1 (interacts with SUPT6H, CTD assembly factor 1)
- IMMT (inner membrane mitochondrial protein)
- SLC9A1 (solute carrier family 9 member A1)
- PLEKHG4 (pleckstrin homology and RhoGEF domain containing G4)
- KCNIP1 (potassium voltage-gated channel interacting protein 1)
- CYGB (cytoglobin)
- IDUA (alpha-L-iduronidase)
- ASCC1 (activating signal cointegrator 1 complex subunit 1)
- PPM1M (protein phosphatase, Mg2+/Mn2+ dependent 1M)
- SHCBP1 (SHC binding and spindle associated 1)
- BTBD9 (BTB domain containing 9)
- ZBED8L (ZBED8 like)
- RFX1 (regulatory factor X1)
- SLC52A2 (solute carrier family 52 member 2)
- PRSS35 (serine protease 35)
- MEX3C (mex-3 RNA binding family member C)
- OR2A14 (olfactory receptor family 2 subfamily A member 14)
- RABEP1 (rabaptin, RAB GTPase binding effector protein 1)
- FGF12 (fibroblast growth factor 12)
- TRPC5 (transient receptor potential cation channel subfamily C member 5)
- ZFP36L1 (ZFP36 like 1 zinc finger CCCH-type)
- ZFHX2 (zinc finger homeobox 2)
- ZNF333 (zinc finger protein 333)
- SLF2 (SMC5/6 complex localization factor 2)
- WNK3 (WNK lysine deficient protein kinase 3)
- COMMD4 (COMM domain containing 4)
- PLK1 (polo like kinase 1)
